Compound: glipizide
Species: Homo sapiens
Database: DSigDB
Evidence: expression signature from Connectivity Map microarrays

Down in MCF7 cells (1):
- TAF15 (TATA-box binding protein associated factor 15)

Down in PC3 cells (14):
ADK, CCNE2, CXCL6, FBXO38, H3-3A, H3-3B, H3P6, PLOD2, PRKAR1A, RBBP4, RCN2, SHCBP1, SKIC3, THBS1

Up in PC3 cells (3):
- CLDN3 (claudin 3)
- SLC6A2 (solute carrier family 6 member 2)
- TCF15 (transcription factor 15)
